GSE182180 1 V 2 SECRETIN HUMAN
Homo sapiens, Enrichr library RummaGEO DrugPerturbations 2025

Study: GSE182180
Set type: genes differentially expressed after treatment with a drug or compound
Resource: https://rummageo.com/

Up-regulated or higher (146):
ABAT ADAMTSL1 AGPS AKT1S1 AMPD2 ANKS1B ANO3 AP2A1 APEH AQP11 ARCN1 ARMCX5-GPRASP2 AURKA B4GALT2 BCL2L2 BLTP2 BORCS6 BRINP1 BRPF3 C2CD2L CAMK1G CCDC89 CDH18 CENPVL3 CFAP73
CLPB CNKSR3 COPB1 CRB3 CSAG1 CTDNEP1 DENND1C DLGAP5 DMXL2 DNAJC6 DROSHA DTWD2 EDA2R EEF1AKMT4 EFNA3 EIF2B3 ELP2 ELP3 FAM219B FARSA FBXL15 FRRS1L FXR2 GEMIN5 GNAO1
GNE GNPDA1 GOSR1 GTPBP8 HERC3 HIPK2 HOXD4 INA IRF2BP1 IWS1 KDELR1 KIF16B KIF21A KLHDC10 KPNB1 L2HGDH LLGL1 LMBRD2 LYPLA2 MAGEF1 MAP2K7 MARCHF9 MIGA1 MOCS3 MORN4
MZF1 NBAS NIPSNAP1 NME9 NOX4 NRBP1 OR6C4 PARP1 PCDHAC1 PDS5B PDZD2 PEPD PGAM4 PHGDH PJA2 PNMA2 PNMA8A PNPO POLH PPID PRMT5 PRR14L QPCT RAB27B RAB39A
RABGGTA RARS1 RELL2 RNF121 RNF41 RRM2 SEC24C SF3B2 SGSM2 SIRAL1 SKAP1 SLC26A11 SLC4A3 SLC4A8 SMAP1 SPG11 SPHK2 SPRYD3 SPSB4 SRBD1 STXBP5L SYNM TADA3 TAOK3 TBC1D9
THOC3 TIMM10B TMED9 TMEM164 TOMM70 TPBGL TRPC4AP TUB UBE4A UBE4B UBQLN2 UNC80 UPF2 USP22 VPS41 WDR7 ZMAT4 ZNF622 ZNF689 ZNF747 ZSWIM9

Down-regulated or lower (325):
VAV2, CHST15, CDKN1C, FBP1, ZIC4, SEMA3F, SLC44A2, OR10AC1, ATP13A4, CMTM5, CERS1, ISM1, CLIC3, SMTNL2, FLT4, RAP2C, RSPO3, CACNA1A, CRYBG3, SLC6A8, TTYH2, HEPH, ADPRHL1, ZNF467, PRSS8,
DNAH2, IGFBP5, RORB, GATA4, LGI4, ID4, LRCOL1, PMAIP1, FAM163B, LYVE1, PGM5, LRP5, KCNK10, CHODL, PLAC1, GPC3, CRYAB, VSNL1, TIMP3, ABCG2, INMT, TM4SF4, CRISP2, TYRO3, WDR86,
HSPB3, SLC47A1, CHRDL1, ADH1B, TRIM54, CCL14, LRAT, MGAT5B, SEMA3E, PAX9, FSTL3, CA8, RASSF9, SPPL2C, TMEM88, CCN4, COL28A1, ELANE, FILIP1, OR6B1, FBN3, RHBDF1, RAB29, CITED4, ENTPD8,
YAP1, ARHGEF26, SLC16A2, UBL4B, LMO4, PDLIM3, TPM2, COL9A3, H2BK1, GPR151, ID3, NOTCH2NLB, TAGLN, PLP1, OR8D4, NFIB, SCUBE3, P2RY1, SACK1F, SNED1, CASKIN2, PGR, KANK3, DCHS2, TGFBR3,
COL16A1, HSF5, NEFL, GALR1, BNC2, NACC2, TPPP2, ADIRF, SFRP2, TRPM4, SHE, TNNT2, KCNH6, CHRD, PRRT1B, KAZN, CLDN4, GRTP1, PABPC4L, IFNG, NEFM, SCGB3A1, GLDC, TC2N, UGT2A1,
NRK, MFAP4, TRABD2B, OBP2A, IGFBP6, CNTNAP3, ITGA8, COL11A2, LRRC66, ZIC3, MICA, EFHD1, CALN1, DUSP2, PLEKHH2, FRMD4A, PLEKHG5, GSDMD, CTSE, RAB34, ARL4C, GPR21, MYL9, ASB5, GLYAT,
SLC38A1, OMD, ATF7IP2, EPHB4, ERLN, UPB1, ZFYVE16, EXOC3L2, NADK2, RXFP3, WNT7A, UNCX, ALX1, TGM2, CCL26, LSP1, PCDH11X, EFNB1, LIN28B, RHOU, FGFR4, TNS3, CDK15, NWD1, SLCO2A1,
SLC6A16, SCN1B, TMEM52, NR2F2, FOXP2, SLC16A12, NFATC1, WNT5A, OCA2, GABRA1, WTIP, NRBP2, NPHP3, NR1H4, PSTPIP2, HNF4G, CUX2, COL9A1, THBD, PTGIS, ASTL, CLDN25, AMZ1, SLC12A7, GPRC5C,
CYP26C1, NKAIN2, DISP3, TRIL, FBN2, FXYD1, RBPMS, MAMLD1, SEMA3C, GPR101, RHOD, OR10J1, SGCZ, HAAO, TMEM235, TNS2, ZNF804B, SLC4A11, F8, GNA14, PLAAT5, VSTM1, TOX, CLMP, SH3TC2,
CTF1, INPP5A, UNC5A, CCDC160, DRGX, MAJIN, SRMS, CRYGN, SARDH, CCDC88C, LAMA5, SERTM1, TWIST2, HSPB2, EGFR, DSC3, PXDC1, SEMA4A, IGFL1, PTPRU, KDM7A, SMAD6, ZNF385C, DNTT, PTGFR,
COL8A2, MEGF11, DPPA4, SSC5D, UGT2A2, PROK1, UST, CD8B, LGR4, BMP8B, KDR, BRINP3, RGN, LTK, SPATS1, STEAP4, CA4, NANOS1, PALS2, LIPC, CPLX3, JCAD, KCNQ3, FAM110A, DIO3,
DNASE1L3, IFNE, FAM3B, EMP2, ADRA2C, TLL1, LMOD1, SERINC5, PLIN2, CLDN11, CYB5R2, CNKSR1, CES1, PSD4, LMX1A, EXOC3L4, GSTM5, PLSCR5, ANKRD18B, CIDEB, WNT2, MCTP1, IRX6, ID1, IL6R,
TWIST1, PAX6, MATN2, PAQR9, TBX3, HFE, ATP6V1C2, MRGPRE, ID2, FST, IRX1, ABTB2, IL22RA1, SLC2A4, PLN, BCL11A, MSGN1, KRT40, ZNF823, RTP1, FGD5, FOXJ1, LIMS2, PDGFC, NPY2R
